GSE224439 1 V 3 ADAGRASIB HUMAN
Homo sapiens, Enrichr library RummaGEO DrugPerturbations 2025

Study: GSE224439
Set type: genes differentially expressed after treatment with a drug or compound
Resource: https://rummageo.com/

Up-regulated or higher (80):
ABCC2, BEX3, SLC17A5, SYT10, CFAP36, BASP1, CNRIP1, SIAH1, UBFD1, SCO2, RSPH9, BMF, PAPSS2, AKR1C2, MXD4, YPEL5, PTGR1, SPTBN4, FBXO2, ING4, AKR1C3, GPX4, HCFC1R1, CIRSR, HSPB1,
ITGB1BP2, DSTN, FGF7, TMEM37, RBM43, DNER, ASB9, CMBL, CHMP1B, TBX3, OPTN, ARMCX1, CYP1B1, BTG1, TDP2, WASHC3, ZMAT2, PHGDH, CRIP2, RAB13, FGG, MIMS2, H4C15, TUBA1A, AKR1C1,
CTSH, PRPH2, SEPTIN6, FGB, GABARAP, CASS4, EPB41L1, SH3BGRL, FGA, HGSNAT, MALSU1, CCNG2, TLE4, NOP53, FTH1, DNM1, ABHD17A, PCDHB16, TCTA, IFTAP, ID3, KRT86, GBE1, TIGD5, VMA22,
TP53I3, CDKL2, CETN2, IFI30, IL13RA1

Down-regulated or lower (206):
AURKB, ATP1B4, DUSP6, RFWD3, UAP1, ZNF706, SDC1, CFAP20, CKS1B, PA2G4, CTSL, CBFB, TRA2B, ZFP36L2, CDK1, GART, RFC2, CWF19L2, SLCO4A1, MRPS35, RBM8A, STC2, FERMT1, IDH3A, CDCA3,
TANGO2, SRPK1, RRM2, ANKRD1, DIAPH3, CDCP1, MELK, CDCA4, ANGPTL4, COTL1, MRTO4, MEAK7, LCORL, MLXIPL, KDM2B, TRIM11, ERN2, CLDN1, PTGDR2, BCL2L12, SLC38A1, RIMS2, RANGAP1, AREG, EIF5,
CLEC1B, CCNB1, DDX56, CCT6A, NOLC1, ESCO2, TNFRSF12A, BIRC5, GMPS, EBNA1BP2, CXCL1, E2F7, ETV1, ZWINT, SNRPB, PBK, PAQR4, PHLDA1, CSTF2, KRT18, NCEH1, SLC5A6, SPC25, GTSE1, RUVBL2,
DKK1, CIAO1, TFPI2, GRWD1, MIPEP, BUB3, UQCC4, STC1, FAM89A, AP1S3, ATAD2, SEH1L, MAK16, EWSR1, RRS1, BCL2A1, CENPU, PPP3CA, FJX1, SPCS3, MAD2L1, WDR76, VRK1, NUSAP1, CXCL8,
TUBB4B, CDC6, GTPBP4, UBE2C, USP1, CDCA5, FOSL1, RGS2, CKLF, FRMD6, CD44, HMGA1, UCHL5, GNL3, NSUN6, C19orf25, IER2, NUDT8, TMEM108, NOP16, TUBG1, POLR3K, RUVBL1, RUMY1, CTSC,
WDR4, DEK, MAP2K3, POLD3, CCN2, KPNA2, MYO19, EXOSC5, C21orf58, PHF20, XRCC2, SFXN1, CCL20, MT2A, TM4SF1, NIP7, MXD3, FAM111A, H2AZ1, HSPA8, CTPS1, NOP56, RAD51, CPNE4, SCEL,
DUSP4, HSPD1, FASTKD4, RPF2, FARSB, RRP7A, PPAN-P2RY11, SGO1, HJURP, ELOVL6, HELLS, POLA2, PTTG1, EMP2, CLIC5, CIMIP2A, MCM7, CDC20, TIMP1, TEX30, GINS2, NOP9, TNFRSF6B, CENPM, POLE3,
HNRNPAB, PLAUR, DKC1, FEN1, ENOSF1, RAD18, H3-3B, ZBTB7B, RFC5, PMAIP1, TK1, ETV5, SGO2, CNEP1R1, IFRD2, CALHM4, PCGF6, DDX39A, DHX34, POLR1B, CHAF1A, PHLDA2, FABP4, LYAR, DEPDC1,
CDCA8, TNNT2, PRIM1, TRIB1, SASS6, SDHAF1
